Gene set: CPC014 A549 6H-BRD-U51951544-10.0
Species: Homo sapiens
Database: Enrichr library LINCS L1000 Chem Pert
Set type: genes differentially expressed after treatment with a drug or compound
Resource: https://clue.io/

Up-regulated or higher (84):
ATOSB, PLXNB2, NPM3, PTPN22, COCH, ID3, WSB2, HMBS, NOTCH2, IL22RA1, PTMA, IFNA10, ITGB4, ETF1, CBLL1, NPAS2, APMAP, OGT, ATXN2L, ADCY9, ID4, NPM1, DCAF11, DYNC1LI2, REEP4,
TCF3, ITGB5, IER3IP1, ITGB6, TCF12, SHTN1, ATP6V0A1, JUN, ITGA4, TGM3, ALPG, AOX1, OSBPL7, FBXO24, OR10J1, TAF6, PKLR, BCAR3, CEP57, NR4A3, TAF1D, DICER1, KIR3DL1, WNT7A, NOS2,
LAPTM5, RPA1, INO80B, HUS1, LHCGR, NR2E3, NPEPL1, IFT81, HNRNPA3, RREB1, BEX4, IGSF3, KRT31, FUBP1, BCKDHB, KIAA0509, ITGA2B, PRKCI, ITSN1, PTPN12, GCLC, HLA-DRA, PPFIBP2, ITPR1, CARMIL1,
DOCK6, ITCH, LILRB3, CBLB, IDH3B, PHC1, MSX1, SNRPD3, APOOL

Down-regulated or lower (102):
SH3BP5, APBB2, FPGS, CREBBP, IGHM, ADH7, DNAH17, NOP16, HEG1, FDFT1, LIPA, CROCC, CENPC, ZPBP, ASMTL-AS1, HIP1R, ECD, ATP2C1, ZP2, DHRS11, BHLHE40, NMT1, KIF14, METRN, CLK4,
ADAM10, CCR9, NPC1, DEPDC5, JMJD6, FAM149A, HROB, ZNF93, MELK, BNC2, AMACR, ARPC2, CD63, AQP1, CHIC2, ZNHIT1, FAM13A, HSF1, RAC2, ZNF839, ARPP19, CHI3L1, ZNF586, PTPN21, BCL7A,
GATA3, CD84, ALOX12, CLEC16A, TCERG1, ANO10, COPZ2, CASP3, PLSCR3, ARHGEF40, CREBL2, FBXO11, POLR1HASP, ZNRF4, FAM149B1, EHD1, DHRS2, PSMD2, DDX19A, GOLGA2, ZNF84, DMP1, CASKIN2, AURKA, MBNL1,
BIRC3, GADD45A, ASPHD1, STAT5B, CD8B, DFFA, FHL1, EML3, ARID5B, HSPH1, RAB3GAP1, CTF1, ESRRA, DMAC2L, AQP8, ZRSR2, ARHGAP25, CHRNG, INPP1, CBFB, EGFR, USP14, ZSCAN12, JADE2, CAPZB,
DNAJC4, B3GALT1
